Gene set: Transcriptomic Frontal Fibrosing Alopecia GSE125733 1
Species: Homo sapiens
Database: Enrichr library RNAseq Automatic GEO Signatures Human
Study: GSE125733
Set type: genes differentially expressed between conditions of a GEO RNA-seq study

Up-regulated or higher (250):
SNCAIP, KIF5C, SLC6A15, KLRD1, PIPSL, GRIA1, GREB1, RP11-157K17.5, ASAH2, AC004019.10, LRRC71, AC004980.9, SLC9A2, ADGRA3, NRP2, KCNK2, ADAM3A, RND2, RP11-173G21.1, PROCR, CTD-2132N18.3, SRRM4, BBIP1, TGM6, DOCK1,
ATP6AP1L, RHBDL3, FHOD3, FLRT3, SMS, NOX5, TBC1D31, RP5-1000K24.2, TEX15, RIMS4, PCDH19, ALK, CRNN, RIMKLBP2, TEC, RP11-113D6.10, ADGRL2, NT5DC2, DZIP1, DLX4, KB-1205A7.1, GREB1L, OR52H1, PTCH1, AMN1,
ZNF214, AC004813.1, SCG3, CADM2, EPHA10, EIF2B3, GS1-114I9.3, SLC38A3, MITF, CALN1, C4BPB, AC003958.1, SLC1A6, H1-1, METAP2, RP11-380G5.3, ZNG1A, ZNF675, DIAPH2, EIF2B2, CYRIA, SLC7A8, CWC27, PTCH2, PLEKHG4B,
PCLAF, SCIN, FAM181B, RP11-567O18.1, RTKN2, CTPS2, DNAH14, RNF8, SHH, DNAJC6, AC005480.1, NBPF10, PRDM5, USP44, MT4, RPL4P6, RP4-633I8.3, CYP51A1P3, IRAK1BP1, AP006285.1, FNBP1L, THRB, RP4-673D20.6, PRKN, SPOCK1,
SPSB4, NCKAP5, SNTG2, EGFEM1P, ATAD2B, ABC9-43961700F1.1, AGGF1P3, MAP3K5, CFAP57, MED12L, COA1, ASCL4, BEGAIN, ST13P4, C10orf62, GPR137C, RP11-56B16.2, SLPI, GAS2L3, AP006285.2, CLHC1, IFNWP19, PALMD, LZTS1, HHIPL2,
STOX1, AC073410.1, SPATA31G1, ODC1, PRSS3P1, DIAPH3, TRPM1, CITED1, DNAH7, FMN1, CHRNA2, ZNF608, STOX2, TPT1P5, PRSS1, CFAP47, KIF24, AC008810.1, NHS, RPS3AP6, ERICH5, KIF3A, AC073333.1, RP11-491H9.3, GPNMB,
PPP2R1B, AC006978.6, RP11-102M11.1, MSX2, ZAR1, RSKR, FGF5, SYTL2, RP11-373N22.4, USP6NL, IFTAP, TNIK, ACVR2B, KIF21A, FAM169A, MTUS2, OR52H2P, BCAS3, GPR37, LIN28A, RBM20, TICRR, SRBD1, ZNF33BP1, SMAD2,
RPL5P14, KIF7, IL38, BRAF, SLC39A10, NALCN, CUX1, H2BC14, AL135745.1, H4C13, RP11-402K9.1, PLD5, BACH2, AGXT, RPS26P28, PATJ, SOHLH2, PHYHIPL, YPEL4, GAPDHP44, LRP6, RP11-717K11.2, HHLA1, KLHL4, TJP1,
CCDC144CP, FAM120A2P, NME9, KIAA2012, RAB3IP, BAZ2B, SAMD12, BEST3, KRT41P, PEG3, ABCB11, RP11-1264N5.1, RP11-562I5.2, GTF2E2, TTC9, PPM1H, DLX3, AUNIP, FAM186B, FYB2, NBPF26, ERVFRD-1, ZNF814, ACTBL2, AHCY,
SNRPD1, MYCN, SLC45A2, FOXD4L3, SGK3, PRSS2, LEF1, KHDC1, SMAD6, KIAA0319, PCDH7, CDH8, RP11-310A13.2, SPA17, GPR151, LONRF2, CABYR, TCEAL5, BNC2, C16orf95, STK3, ARHGAP11B, OPHN1, KCNU1, NKAPD1

Down-regulated or lower (250):
PPM1F, SPATA20, SPON2, KLHL21, SLC35F2, PFKP, RABAC1, ALDH3A1, CPZ, ZBTB7C, ATP1B1, BHLHE40, ANKRD35, ORAI1, ULK3, SERPINF2, PIP4P1, CTSA, CMTM3, SPARC, PTPRZ1, PDXK, EPHB4, STARD3, FN1,
MRPL55, SLC75A1, ARL16, RASSF1, OLFM1, IGSF21, COL6A1, RASSF5, PDGFRB, FSTL3, LIME1, ENG, LSS, UNC93B1, DKK3, CDHR1, ZDHHC4P1, CD1A, NME8, GNB2, PPM1J, TAFAZZIN, ZBTB7B, GGTA1P, TMEM259,
CD207, COL1A1, LMF2, CALHM6, MRGPRF, GS1-259H13.13, PARP10, COL1A2, DDX60, LGALS9B, GSAP, SERPINH1, SGPP1, SYNDIG1, CAVIN3, WNT5B, RP11-231C14.4, SERPINB7, SLC12A7, RP13-104F24.3, CCDC61, CALML5, EYA2, SLC18B1, SCML1,
ATP1B3, PPP2R5B, SHFL, TSPAN11, FAS, PCOLCE, CD81, USP20, CD47, HOXA10, ISLR, TMEM175, IRF7, SELENOO, TSC22D4, HPS1, SLC8B1, COL5A1, MOGS, ATP10A, GRK2, ARHGAP27, TRIB2, ADRA2A, RELB,
DNM2, SHC1, CEBPB, SLC35C1, CYP2S1, LY75, FCER1A, DEGS1, PDLIM4, MED16, DAPP1, KCTD15, LIX1L, TRIM65, SLC39A13, CUTA, COL3A1, PI4KAP1, CLEC4A, VWC2, SOX7, B4GALT7, LTB4R, CC2D1A, NINJ1,
NFATC2, PLXND1, SNX17, C1QTNF1, PYGO2, SREBF1, PTGS1, NDST1, COXFA4L3, ZFYVE28, CSF1, SDC3, ARFGAP3, COL18A1, CHST15, IMPDH1P11, SH3RF3, GPR176, HELZ2, NAGLU, TRADD, ADAM8, TMEM184B, MAT2A, IGFBP7,
LBH, VASP, KEAP1, TAX1BP3, HDC, CPVL, AUP1, RHBDF1, SBF1, MMP15, ZC3H12A, POSTN, TRIM14, CDC25B, TEPSIN, TRAF5, TTC22, IL18R1, CDC50A, SLC25A28, SHISA5, PIAS3, PRRX2, AEBP1, CDR2L,
PLA2G4E, RASA4CP, IFITM3, EPS8L1, FBXL6, DUOXA1, OXLD1, KATNB1, CLK1, TMEM129, CLCN7, WNT4, MMP23B, CD1E, TAPBP, SLC26A11, GSTK1, TTC32, AMPD2, CLEC11A, SHKBP1, CARD19, XXBAC-BPG246D15.9, SLC43A3, TNFRSF10B,
NID2, P2RX1, MAB21L4, ZYX, TSEN34, LITAF, KCTD10, SIVA1, MOB3B, LGALS3BP, SLC38A10, CX3CL1, TNFRSF18, ADCY7, SPINT1, CD1C, SUSD6, STEAP3, MXRA8, NOD2, STAT3, CHRD, TRIM47, WDR45B, RASSF7,
SPSB3, GRIN2A, DUSP22, PALD1, ORMDL1, USP19, IL2RB, TPBG, RALGDS, ADRA2B, HLA-DQB2, PTK6, ITM2C, GRINA, SLC35A4, MIIP, SYNGR2, TEX261, ABCG1, ACTR1B, STING1, COL6A2, PDZK1IP1, RBCK1, SLC4A11
